Organism: Mus musculus
Source: Enrichr library Gene Perturbations from GEO
Set type: genes differentially expressed after knockdown, knockout, mutation or overexpression of the named gene
Resource: http://www.ncbi.nlm.nih.gov/geo/

Up-regulated or higher (267):
Gpbp1l1, Sp8, Zfp985, Lce1i, Sowahc, Bhmt, C78662, P3h2, Cyp2c54, Krt79, Prdm6, BC023969, Dnajb14, AI314760, Cdcp1, Serpinc1, Pax5, D10Bwg1070e, Crybg2, S100a8, Ppef2, Serpinb11, Krtap10-4, D5Ertd163e, S100a9,
Dlx6os2, Tcaf2, Gm12843, Ccr6, Cd74, Wfdc12, AA986715, Ucn, Slc13a4, C77949, Tulp1, Smok3a, 2010109K09Rik, Hbb-b1, Prr32, Xlr3b, Kcnj4, Crh, BB211804, Tmc2, Tead2, Msln, Ccdc42os, C130070B15Rik, 1110020C17Rik,
Ptprv, 8030447M02Rik, Tmem181b-ps, Dkkl1, Col8a2, B430319H21Rik, Tmem150b, Psg23, 3110039C02Rik, F5, Tex14, Ddx6, Prss41, 4933406J09Rik, Ddit4, A830029E22Rik, Kcnb1, Sulf1, Igkv12-46, Ankrd61, Otx2, Tsks, Clic6, Ifna5, 9330109K16Rik,
4930483O08Rik, Zmynd10, Ighg2b, Rbm20, Sspo, Gda, Gm14168, Ptk7, Syngr4, C230079E05Rik, Bpifb3, Spink4, E530011L22Rik, Gm17546, 4933421H06Rik, Cltrn, Or1e36-ps1, Muc2, Eci3, Kcnj13, 4833413E03Rik, D1Ertd646e, 3110005L21Rik, Or6a2, Rep15,
Elf4, Retnlb, Krtap5-4, Adora2a, 2610203C22Rik, Crygb, Spata25, Gm16489, 1700121N20Rik, Igha, Ercc6, Fam81a, 9430024F10Rik, Moxd1, Fgf18, Cdkn1c, Gm5107, A730073F16RIK, Alx4, Nkx2-5, Gpr84, Bnipl, Alas2, 2410003L11Rik, Enpp2,
6030451C04Rik, Ndc80, C78228, C77267, Amtn, Dgki, 2900057H02Rik, Ptgds, Folr1, 4930517E11Rik, 4922502N22Rik, Trpv4, Chtf8, Alpi, Foxj1, Ms4a3, Fst, D15Ertd30e, A030003K21Rik, Gprc5d, Igkj1, D930020B18Rik, Ccno, Tbc1d22bos, B930096F20RIK,
Klk1b24, Tnfaip6, Cdcp3, Gm19710, Fthl17a, Nwd1, 4930471G03Rik, Otof, Gm7694, Ntn5, Tm4sf4, Mup5, AL023051, Pdyn, Rnf138rt1, Fap, Efhc2, Clic3, Krtap26-1, B230209E15Rik, Rnf183, 2010002M09Rik, Fndc1, Ctrb1, Trpa1,
Rasgrp4, LOC102631981, Sesn3, Fhip1a, D130062J10Rik, 3110047M12Rik, Epn3, Igkv8-30, Mcemp1, Slc6a1, Jchain, Tm4sf5, Myl4, Cxcr3, LOC552911, D16Ertd780e, Srrm2, 5830407F19Rik, A830080L01Rik, Dqx1, Abcg8, Cfap126, Wnt16, GM19576, Vpreb3,
Oas1e, 1700067K01Rik, Nppb, Serpina1a, Dhrs2, Barx1, A930004J17Rik, Ribc2, Ngp, Hba-a2, Prr16, A330043J11Rik, Erdr1x, Sit1, Slc25a34, B230354O11Rik, Fut9, Cyb5r2, 2310079G19Rik, C76872, Ighg1, Mat2a, Grpr, Ighg, Kpna7,
D13Ertd150e, 2200002J24Rik, Zbtb12, Spint1, Bcam, Fam169b, Vat1l, D5Buc30e, 4921518B13Rik, Pik3r5, 1500002C15Rik, Slc1a7, Izumo1, Frem1, Krt18, Drd2, Or55b4, A330076H08Rik, Krtap8-1, 5830477G23Rik, Tas1r2, 1810013A23Rik, Zfp983, 9130009I01Rik, 9430034N14Rik,
Camp, a, Atp4b, Gm13262, Top3a, Msc, Flt4, AU015741, Ccn2, Tet3, 9030404E10Rik, 4932443L11Rik, LOC101056236, LOC102633825, Fosb, LOC675947, Tff3

Down-regulated or lower (333):
Gbp10, Thbs4, Higd1b, Hpca, Nr3c2, 2900001G08Rik, 2900016J10Rik, Umodl1, A130014A01Rik, Tll1, Phkg1, Vit, Il20rb, Ano3, AA409016, Zic1, Jam2, Ppifos, Jpt2, Ptpn3, Ttr, Penk, Pdk4, Gm10501, Timp1,
Slc39a8, Klra2, A630072M18Rik, Trim45, Cd109, Lix1, Pcdhb22, Mab21l1, LOC548102, Slc18a2, Cidea, Pdlim5, Pnma3, P3h3, 9330179D12Rik, Itgam, Reps2, Pramel12, Ache, C78891, P2ry12, Ptgs2, Slc47a1, Slc16a7, Ndst3,
Top2b, Wscd2, Aldh1l2, Pvalb, Chrna3, 2010320O07Rik, Opa1, Ly96, Nuf2, Syt9, Gm7854, Atp1b2, C030013E06Rik, Rgs8, 5033423O07Rik, Spa17, Tmem267, Plce1, Dsp, Cd68, Enox2, Spink8, 2900064B18Rik, Zfhx4, Serpina3n,
Chrm3, 4930465K10Rik, Zfp758, Plch1, Parp8, Cnpy1, AU015263, Aqp4, Tasor, Uncx, S100a6, Eci1, Slc16a14, Xlr4c, Gm2223, A130004G07RIK, Mpp4, Cacna1e, Cda, Hormad1, Med27, Pkib, Rgl3, Nexn, Bpnt1,
Ppp4r4, Lhx9, Gng8, Blnk, Cabp7, Cpne9, 1700110I01Rik, Cntn6, Eif2s3y, 2010315B03Rik, Fahd1, Fat2, Ddx4, Msantd1, Tubb2a-ps2, Cthrc1, 1700104B16Rik, Prox1os, Slc9a2, 2700054A10Rik, Tesc, Aard, Crlf1, Atp13a5, Gzmn,
Epha6, H4c11, Tex52, Otub2, Gpat3, Ipp, Rab32, Slc17a6, Mrs2, Fibcd1, En2, Mndal, Gtf2f2, Necab1, Ifit3, Sgpp2, Mki67, Bdnf, Zic4, Tac2, Trim44, Nhlrc3, Nhlh2, A430108G06Rik, Arhgap12,
Pbk, Upp2, 4930519P11Rik, Tst, Doc2b, Trmt9b, Tnnt1, Gm3579, Drc8, Pcp2, Cfap97, Noc3l, Syt2, 2610005L07Rik, Hspb6, Wdr47, Ttll1, Gm8096, Cntnap1, 5930409G06Rik, 1110046J04Rik, 1810010H24Rik, 2900097C17RIK, Pou4f1, AW050198,
Abca8b, Ptk2b, Mvd, C030005H24Rik, 9630021D06RIK, Vwa3b, Kti12, Prox1, Zfp658, Jkampl, Grin2a, Cdr1os, Klf6, 9430087N24Rik, Chi3l1, Kcng4, Kcnab2, Capza1b, Kcnq3, Cacnb2, C1ql2, Cdh9, Tcf7l2, Fgf13, Aptx,
9530056K15Rik, Magef1, Grm4, B330016D10Rik, Vav3, Crtam, Klk8, 4933406B15Rik, Hhip, Zfp960, G6pdx, Rasgrp1, Tdo2, Trim63, Pgam2, Plpp4, Ppil6, Zfp40, Ccdc159, Lockd, 9330118A15Rik, Zfp146, Ednrb, Ca8, Hypk,
Chn2, Gpr151, Krt12, Npas4, Kcne5, Cbln3, Tanc1, Reep6, Lgals9, Ptpn22, Rrp36, Coro6, 2810428J06Rik, Birc5, Gdf10, Slc22a4, Twf1, Shox2, Pramel3d, Slc14a1, Cbln1, Mir425, Lhx1os, Gpr158, 2310030G06Rik,
Htr5b, Ppp1r17, H2ac23, Efcab6, Cox7b2, Unc13c, Il22, Zfp930, Egfl6, Hsd11b1, Caskin1, Pip5kl1, B4galt7, D10Ertd709e, Lpl, Rbm11, Cdh1, A930018M24Rik, Snord89, Robo4, LOC100505161, Nmi, Tbc1d8, B230303A05Rik, Gfap,
Gabra6, Pnpla7, Cd38, Lekr1, Ebf1, Gpatch11, Zfp994, B230117O15Rik, BC028528, Acod1, 2610020P09Rik, Capn3, Cdk1, Klk6, Pygo1, Folh1, Popdc3, Map2k6, Epha3, Cnmd, Mapk12, S100a4, Zfp52, Fn1, Gnptab,
Lhx1, P4ha1, Sprn, A730034C02, Grid2, Lmo1, Slc1a6, Trim68, Patj, Homer3, Ldoc1, Calb2, Lct, Zfp988, Sec16b, Insyn2b, C130075A20Rik, 3110070M22Rik, Slc1a1, Mettl5os, Ccdc25, Mid2, Wnk4, Polr3c, Plekhd1,
9430082L08Rik, Heg1, Ctxnd1, Abhd1, Tmem163, Plscr4, Tmtc2, Hapln1

Gene set: Pde10a KO mouse GSE40377 sample 2916
Study: GSE40377
